Organism: Homo sapiens
Source: Harmonizome dataset LINCS L1000 CMAP Signatures of Differentially Expressed Genes for Small Molecules
Set type: small molecule perturbation
Association: gene-small molecule associations by differential expression of gene following small molecule perturbation
Measurement: gene expression by L1000 assay

Increased expression (76):
1060P11.3, ALDOB, ATF3, AZGP1, BHLHE41, BTG2, CA2, CASP10, CCND2, CD44, CEP57, CFI, CHAC1, CHN1, CHST15, CLCA4, COL11A1, CRABP2, CRIP1, CRIP2, CSRP2, DKK3, ECM1, FAIM, FBP1,
FBXO11, GOLGA8A, GOLGA8B, GPRC5B, GRB7, GREM1, GUSBP11, HLA-DPA1, HLA-DQA1, IGFBP7, IGL, IPO13, ITM2C, ITPR2, LEF1, LOXL2, MEIS2, METRN, MOK, MT1E, MT1G, MT1H, MT1X, MXI1, PODXL,
REG1A, RGCC, RRP8, S100A8, SATB1, SCGB1D2, SCGB2A2, SCNN1A, SERPINA5, SGK1, SLC2A5, SSPN, SULF1, THY1, TNFSF10, TNNT1, TNS3, TPD52, TPM2, TPP1, TRIM2, VEGFA, WT1, XIST, ZDHHC11,
ZNF586

Decreased expression (60):
ABCC4, ABHD2, ADAMTS1, ADGRG6, AGR2, AMD1, ANGPT1, AP2B1, AP2M1, ATP8A1, BASP1, BIRC2, CD36, CDKN1B, CHI3L2, CST3, DCLK1, DDX17, DDX3Y, DKK1, DLC1, FABP5, FADS1, FLRT3, GPX3,
HMGCS1, HSPA8, HSPB8, IGFBP4, LTBP1, MAGED1, ME1, NETO2, NIBAN1, NNMT, NR2F2, PHACTR2, PLK2, PPP2R5E, PRL, PSMD2, RBP4, RPS11, RPS4Y1, SACS, SCGB1A1, SFTPA2, SFTPB, SFTPC, SLC26A2,
SPINK2, SQLE, SRC, TFPI, TFPI2, TGFBI, TGFBR2, TNC, UGCG, WDTC1

Gene list: BRD-K01121114_AT-MLPCN CSC-006_AGS_6.0_h_10.0_um
